Gene set: CPC015 NPC 24H-exemestane-10.0
Species: Homo sapiens
Database: Enrichr library LINCS L1000 Chem Pert
Set type: genes differentially expressed after treatment with a drug or compound
Resource: https://clue.io/

Up-regulated or higher (38):
ANKRD12, ARHGAP25, ASAP3, ASRGL1, ATG13, ATOSB, ATP2A3, BNC2, C6orf62, CCNF, CD6, CD81, CDHR1, CDK10, CEP85, CEP97, CLCNKB, CLN3, COL6A1, CRB1, DHDDS, DPY19L2P2, EP300, ERGIC3, FGF5,
FOXG1, GPC1, HCG4B, HDGFL3, IGSF9B, PMAIP1, PTK2B, SH3BP5, SLC5A6, SMNDC1, SYNGR3, TMEM258, VIPAS39

Down-regulated or lower (31):
CD63, APOC1, KIR3DL1, HTR2C, HTR3A, KRT5, PPIL2, HSPA13, NR3C1, MFNG, ATP1B1, FBXO7, KAT8, EYA2, PRAMEF11, PIP4K2A, ANO2, GNB5, ARSD, RAC2, HNRNPH2, HFE, KCNK7, KLHL20, NALF2,
AMPH, GABRG2, CALM1, GMNN, IL6ST, OCEL1
